Sivelestat (sodium tetrahydrate)_SHP-77
Homo sapiens, Harmonizome dataset Tahoe Therapeutics Tahoe 100M Perturbation Atlas

Sivelestat (sodium tetrahydrate) perturbation in SHP-77 cell line (Tahoe Therapeutics)

Set type: drug perturbation
Association: gene-drug perturbation associations by differential expression of gene following drug perturbation
Measurement: gene expression by RNA-seq

Increased expression (100):
NALF1, PDE10A, GPC6, NRG1, SMYD3, ADARB2, SGIP1, NKAIN2, CAMK1D, RIMS2, IGFBP5, KCND2, ENO1, CNKSR3, SNTG1, NCKAP5, GBE1, ESRRG, KCNB2, RORA, NDRG1, GRIK1, ROBO1, MYCBP2, RAD51B,
KIF26B, PELI2, CACNA1D, GMDS, FGF14, GPC5, PDE4B, GRB10, ZBTB20, RIT2, STXBP5, CACNA1A, AUTS2, CADM1, NBEA, MBNL2, MSI2, CACNA2D1, RERE, EPHA6, SYT1, TSHZ2, EFNA5, SMOC1, PDE4D,
ARB2A, TRIO, COL22A1, CHD7, DIP2C, HSP90B1, STAT1, NELL1, ADGRL2, DOCK5, DENND1A, ASIC2, EYA2, HUWE1, NAV2, PGK1, RNF213, TOX, CHGB, EXT1, SDK1, DTNA, KLHL29, MAP1B, MACF1,
PCBP3, CHST11, PITPNC1, MCTP1, PLCB1, CA8, EGLN3, PEG10, MCL1, SNAP25, ARFGEF3, SASH1, PLOD2, LSAMP, WWOX, KCTD8, FKBP9, DGKB, ST18, TBC1D22A, AGAP1, PITPNM2, BACE2, RPH3AL, FAM13A

Decreased expression (100):
PTMA, HSP90AA1, FTL, RPS3, RPL37A, RPL26, HSP90AB1, RPS6, RPS8, RPL7, RPS12, SET, MT2A, RPLP1, RPS19, RPL37, RPL17-C18orf32, ATP5F1E, RPL5, NAP1L1, RPS27, RPS17, TOP2A, RPS16, RPL12,
RPL35, HMGB2, RPS2, RPS25, DNAJC5, PSMA7, RPL36, RPS27A, RPL19, TAF1D, RPL11, RPL23, TMSB10, RPL18, RPL30, UQCRB, RPL7A, RPS20, RPLP2, RPS5, B2M, RACK1, UBA52, RPS29, RPL8,
KTN1, RPL32, UBB, NUCKS1, CENPF, RPL31, ARL6IP1, PNN, COX6C, NPM1, YBX1, EIF5B, TUBB4B, PDK4, GSTP1, COX6A1, RPS14, PABPN1, COX4I1, ANP32B, RPL35A, RPL9, ZC3H15, RPL36A, PA2G4,
LUC7L3, RPL10A, EIF1, STMN1, COXFA4, SEPTIN7, RPL38, CBX3, UQCRQ, NQO1, TPT1, RPL36AL, HSPD1, ID1, RPL15, RPLP0, CALM1, NME2, DSTN, SERF2, SERBP1, MARCKS, HMGB1, GAPDH, HNRNPA2B1
